Silenced gene: UGT3A2
Species: Homo sapiens
Database: CM4AI KOLF21J CRISPRi Gene Perturbation Atlas, Harmonizome

Up-regulated genes (255):
ABCA9 ABCD3 ACSM2A ADAM29 ADAMTS15 ADGRA1 ADNP2 AEN ALPK2 AMN ANXA1 ANXA6 APOA2 APOBEC3H ASCL5 ATP5PF AZGP1 BMP5 BTBD3 C11orf87 C11orf91 C1orf87 C2CD4B C9 CACNG3
CAMK1G CAMP CARD9 CCL25 CCNB1IP1 CCZ1B CDC20B CDC42BPB CDCP2 CDH18 CDIP1 CDK13 CELF6 CEP78 CERKL CFAP45 CLCA1 CLDN5 CLEC4C COL6A2 CRYBB2 CSAG2 CSNK2A3 CTXND1 CXCL16
CXorf58 CYP26C1 CYP2A6 CYP4B1 CYSLTR1 DCAF8L2 DRC7 DSC3 DYNAP ECM2 EFCAB10 ELOVL4 EMP1 EOLA2 ERFE ERFL FAM177B FAM185A FAM90A26 FCN3 FNDC7 FOLR1 GAST GATAD1 GH2
GPD1 GPR35 GPR84 GRK6 GRPEL1 GSC GSTM5 HBG2 HEPACAM HGD HIC1 HIF1A HNF1B HP HPX HTRA4 IFIT1B IGFBP2 IGIP IL2 IL33 IL5 IMPG2 INSRR ITGBL1
KCNA2 KIF26A KLLN LDHA LIMS4 LY6G6F LY6K LYVE1 MAB21L3 MAGEB17 MAK16 MAP3K19 MCMBP MED23 MED26 MEIOSIN METTL18 MFSD12 MMP15 MOGAT1 MPP4 MS4A12 MS4A7 MUC13 MYH7B
MYLK3 MYO16 NAPSA NECTIN4 NLRP10 NLRP3 NOL4 NPAP1 NPIPB8 OR1A1 OR2A12 OR2A25 OR56A3 OR7C1 OR8D4 OTUD6A PATE2 PCDHA11 PCDHA2 PCK1 PCK2 PCP2 PDC PDE6C PGAP3
PGC PIGH PJA1 PLCZ1 PLIN1 PNKD PNLIPRP1 POTEJ PPBP PRDM13 PSAP PSG3 PSMA6 PSMD5 PTCD2 PTGDR2 RAPGEF4 RAPSN RCSD1 RDH8 RFX7 RGCC RIMBP2 RIN3 RNF113B
ROPN1 RPAP1 RSPO2 RTN4RL1 SAMD5 SCGB1A1 SCRT2 SERPINB3 SH2D4B SLC11A1 SLC23A3 SLC25A53 SLC26A1 SLC2A2 SLC32A1 SLC35G6 SLC36A3 SLC39A12 SLC44A5 SLC5A7 SLC7A7 SLCO2B1 SLIT1 SMCO2 SMIM13
SMPX SNX1 SNX31 SP5 SPAG8 SPDYE11 SPDYE2B SPI1 SPP2 SPRN SPRR2F SRARP SRPK3 SSX1 STING1 STK16 SYNPR TAAR1 TCF21 TECTB TEKT2 TENM2 THEM6 TIPRL TLDC2
TLR8 TMEM139 TMEM223 TMPRSS11F TPBG TPP2 TPPP TPPP2 TRIM28 TRIP13 TRPV5 TSPAN1 TUBA4B VTA1 WASHC5 WFDC1 WFDC10A WNT5B XCR1 XKR8 XRCC6 ZAR1L ZNF219 ZNF322 ZNF436
ZNF501 ZNF566 ZNF75D ZNF831 ZSCAN4
